Organism: Homo sapiens
Source: Enrichr library LINCS L1000 Chem Pert
Set type: genes differentially expressed after treatment with a drug or compound
Resource: https://clue.io/

Up-regulated or higher (34):
AGPAT4 ANKRD2 APAF1 ARHGDIB ARID3B ASB1 ATP5MJ BBX BCKDK CASP1 CDC14B CDC27 CEP104 CIAO3 DAXX DEGS1 EGFR ELMO1 ESR1 GFI1B GLRX2 GRK3 HLTF HROB JPT2
LINC00574 LYRM1 PIK3R3 RAD50 RPN1 STAT5B TFDP1 UTP14A ZC2HC1C

Down-regulated or lower (13):
MYC, USP7, LMX1B, HBS1L, C2orf72, CTBP2, OLFML2B, PPP1CC, GAPDH, SMNDC1, AGER, OGFRL1, PKLR

Set: CPC008 VCAP 24H-ncgc00167097-01-10.0
